Gene list: Doxorubicin-3 mg/kg in Saline-Rat-Spleen-3d
Species: Rattus norvegicus
Database: Enrichr library DrugMatrix
Set type: genes differentially expressed in rat or human cells and tissues after a compound
Resource: https://ntp.niehs.nih.gov/drugmatrix/

Up-regulated or higher (305):
Abcc1, Abhd8, Abi3bp, Acta2, Acyp1, Adamtsl2, Adamtsl4, Adgre5, Adora3, Adra1b, Aldh3a2, Alpk3, Anapc5, Ankrd13c, Anxa1, Apoa1, Arhgap27, Arhgdib, Asic3, Atp1b3, Atp5pb, Baat, Bcap31, Bri3, C17h6orf62-ps1,
C1s, Capn15, Cav1, Cavin1, Ccl5, Ccl6, Ccng1, Ccni, Ccnt2, Cd36, Cd48, Cd5, Cd53, Cd63, Cd8a, Cdc42, Cdkn1a, Cept1, Cert1, Cfl1, Chd3, Chd4, Chst10, Clcn1, Clic5,
Clu, Col4a1, Col5a1, Colec12, Cops4, Cotl1, Cox5a, Cp, Csrp1, Cstb, Ctss, Cxcl10, Cxcl11, Dapk1, Ddx27, Degs1, Dennd2b, Dock8, Dstn, Dusp2, Dusp7, Dyrk2, Ece1, Eef1g, Ei24,
Enc1, Entrep3, Ephx1, Etnk1, Ets1, F5, Faap24, Farsb, Fbxl5, Fermt3, Fgl2, Fkbp1a, Flna, Fmnl1, Fos, Foxn3, Fth1, G0s2, Gask1b, Gbp2, Gdi2, Ghdc, Gja1, Glod5, Gmfg,
Golga7, Gpnmb, Gpx3, Gsta2, Gsta3, Gstp1, Gstt3, Herpud1, Hfe, Hmox1, Hnrnpa1, Hnrnpf, Hnrnpk, Hsbp1, Hspa8, Hspg2, Htra1, Ibsp, Id2, Id3, Igfbp3, Il2rb, Il2rg, Il33, Impact,
Inpp5b, Irf1, Itgb2, Itm2c, Ivns1abp, Jagn1, Katnbl1, Kcna2, Lage3, Lamp1, Lamp2, Lat, Lck, Lcp1, LOC100125365, LOC100910973, LOC120101643, LOC641523, Lrg1, Ltbp4, Lyar, Lynx1, Lyz2, Maf, Mag,
Map3k12, Marcksl1, Mat2b, Mau2, Mbtps1, Mfge8, Mgat3, Mgmt, Mgp, Mllt6, Mrpl32, Mrps5, Msl1, Mtpn, Mtus1, Mxd4, Myadm, Myh9, Ndfip1, Nedd4, Nfkb1, Nisch, Nlgn2, Notch1, Npm1,
Nptxr, Npy, Nrep, Numb, Osbpl9, P4hb, Pabir1, Papss1, Pcmtd2, Pcolce, Pgam1, Phlda3, Pias1, Pik3cd, Pip5k1c, Pkdcc, Plaat3, Plac8, Pld2, Pnrc2, Popdc2, Ppp2r1b, Ppp4r3a, Prdx1, Prpf39,
Prr14l, Psma1, Psmb9, Psmd11, Ptpn7, Ptprc, Ptpro, Pts, Pyroxd2, Rab11b, Rab3ip, Rab5if, Rack1, Rai14, Rapgef5, Rarres2, Rassf5, Rbm25, Rbm3, Resf1, RGD1561117, Rheb, Ripk1, Rnasek, Rpl10,
Rpl10a, Rpl29, Rpl35a, Rpl6, Rps19, Rps20, Rps5, Rps7-ps20, Rps8, Rraga, Rrp7a, RT1-DMa, S100a9, Sars1, Sdcbp, Selenop, Septin1, Septin2, Septin4, Septin5, Serpinb9, Serping1, Serpini2, Sh2d3c, Shank3,
Shisa5, Shmt2, Slk, Smad5, Snrpel1, Xdh, Spic, Spon2, Sptbn1, Srgn, Srsf11, Sulf2, Sult1a1, Tacr1, Tagln, Tarbp2, Tcf7, Tgfbr1, Tgoln2, Thada, Timp2, Tjp1, Tln1, Tln2, Tmbim6,
Tmed2, Tmem128, Tmt1a, Tnf, Tns1, Tpm2, Tpm4, Tpt1, Trim5, Trnt1, Tsc22d1, Tsc22d3, Ttyh3, Txnip, Usp2, Usp48, Vcam1, Vegfa, Vipr1, Vmp1, Vps51, Wipf1, Yipf5, Ythdf3, Zcchc7,
Zfp36, Zfp36l1, Zfp36l2, Zfp868, Zfp91

Down-regulated or lower (295):
Nfe2 Furin Atp5mc3 Psmb7 Selenow Fn3k Rrm1 Amfr Urah Tubb5 Hbs1l Rpl12 Spop Cdc45 Arl6ip5 Cpeb4 Rnaset2 Fbxo7 Laptm5 Hmbs Il16 Hemgn Mknk1 Lsm5 Vdac2
Lyl1 Zdhhc16 Ppie Mvd Gda Txn1 Snx3 Rexo2 Dnase1l3 Gata1 Bcas2 Incenp Vamp2 Psmd2 Sdf2l1 Rpl23 Swi5 Dhrs11 Marcks Fcna C1qb Hk1 Syk Dut Trappc1
Xpo7 Stmn1 Larp4b Nup210 Smox Ybx3 Tsc22d4 Ip6k1 Dnajc9 Atp5mc1 Fam120a Cdh1 Prdx2 Phospho1 Trak2 Anp32e Mrpl28 Racgap1 Pmvk Pecr Ca2 Urod Eef1b2 C1qc Aif1
Itpa Kifc1 Tmcc2 Ptp4a3 Ptprj Cdipt Rec114 Ifrd2 Cenpt Cdkn2c Mier1 Usp7 Alox15 Sf3b2 Cib1 Psmc2 Ndufa5 Sub1 Dlgap5 Mpp1 Rbm10 Ptpn6 Ppa1 Ptpa Akr1a1
Tuba1b Cnppd1 Uhrf2 Srd5a3 Rps6 Tardbp Sdhb Clk3 Prph RGD1564906 Rps11 Sae1 Phb2 Mta2 RGD1563521 RT1-DMb Vps72 Eln Khk Atp5f1c Ythdf1 Rpl32 Bnip3l Ucp2 Pgap6
Ppp1r9b Ctbp1 Kmt5a Ap1s2 Tmem176a Nsun2 Mdc1 Emb Irf7 Tmpo Coro1b Fam117a Mcm5 Fen1 Ap2m1 Mpst Dalrd3 Psmd13 Tcp11l2 Pacc1 Abtb1 Memo1 Ankmy2 Prg2 Gars1
Atp6v0b Guk1 Rfc3 Npc2 Rhog Rnf10 Grn Dhrs1 Slpi Pnp Samm50 Eif2s1 Arhgap11a Lig1 Tbca Psmc4 Cnot8 Gadd45a Cdca8 Kel Ndufb8 Actl6a Cyb561a3 Ccna2 Isca1
Dohh Blk Tcof1 Erp29 Atosb Etf1 Hmgn1 Tmem14c Cnp Maf1 Ly86 RGD1561181 Fcgrt Dek Fam89b Nedd4l Pfdn2 Alas2 Gypc Rcor1 Kcnn4 Serbp1 Mrps35 Top1 Ikzf5
Creg1 S100a4 Carhsp1 Eef2 Trim28 Fcmr Abcb10 Rsad2 Asns Abcb6 Ypel3 Eif5 Pck2 Cd37 Unc93b1 Tmem256 Nxt1 Arl5c Ncapd2 Paxx Fancd2 Alad C1qa Tyrobp Psmb3
Micos10 Wdr83os Bpgm Tfrc Spc24 Vsir Copz1 Hprt1 Tubb4b Stat2 Cox7a2l Cox7b Kgd4 Stmp1 Mki67 Prc1 Use1 Gclm Puf60 Sod1 Nudt16l1 Fcgr3a Ubl4a Fbl Mrps12
Hmgb2 Rps10 Pip4k2a Rfc1 Lgals3bp Acsl4 Usp5 Rps15 Glul Gpcpd1 Hspe1 Ndufaf8 Mybl2 Slc40a1 Psma5 Nfib Wbp2 Minpp1 Zfand6 Arf5 Atp5f1a Tprg1l Mkrn1 Ran Snrnp27
Ypel4 Taldo1 Mmp14 Stk10 Hdac1 Atg101 Gusb Cdr2 Nap1l4 Eif3g Adss2 Nop53 Uba2 Haus4 Hip1r Mrpl9 Fech Rpl39 Cisd1 Cdk1
